Organism: Homo sapiens
Source: CM4AI KOLF21J CRISPRi Gene Perturbation Atlas, Harmonizome

Up-regulated genes (266):
ADH1A, AJM1, AKNAD1, ALDH8A1, ALOX15, AMBP, ANGPTL4, ANKRD53, ANXA1, APBB1IP, APOB, APOD, AQP8, ARHGAP11B, ARID3C, ARL14EPL, ARL4A, ASH1L, AVP, B2M, B4GALNT1, BFSP2, BHLHA9, BMAL2, BMP8B,
C10orf143, C22orf42, C3AR1, C3orf80, C8orf74, C9, C9orf43, CA1, CAMKMT, CARD14, CATSPER4, CCDC198, CCL5, CD5, CD8B, CEP128, CEP170, CEP295NL, CES2, CFAP107, CFB, CFH, CGB7, CHPF, CHRNA3,
CLEC18C, CLEC20A, CNTRL, COL6A1, COX7A1, CRLF3, CRYGA, CRYGN, CSTA, CWC22, DBH, DEFB107B, DGAT2L6, DHH, DHX32, DIDO1, DNAJB13, DNASE1L2, DNM1, DPP6, DQX1, DRD3, DUSP23, EBF2, EFCAB3,
ENTPD8, EOMES, EPHA3, ERFL, EXOC1L, FAM13A, FAM169A, FAM187B, FDPS, FERMT3, FGFR3, FKBP1C, FOCAD, FOSL2, FRMD4B, GAD1, GALNT5, GDF6, GJA9, GLIPR1L2, GLRA2, GMDS, GNRHR, GOLGA8K, GOLGA8R,
GPR151, GPR179, GPR37L1, GPRC6A, GREM1, GSG1, GSTM2, H3-7, HAO2, HLA-DPA1, HTR6, IGFBP5, IGFN1, IL19, IL6, ISLR2, ITGBL1, KAZALD1, KCNJ13, KCNN2, KCTD8, KIAA1755, KLHL5, KLHL6, KLK11,
KRR1, KRT15, KRT86, LAIR2, LAMP5, LECT2, LPA, LRRTM2, LRRTM4, LRTM2, LTBP2, LY6G6D, LZTS1, MAGEA11, MAGEB3, MDFIC2, MFAP4, MIS18A, MKRN3, MLIP, MOB3C, MROH5, MTUS2, MVD, MZB1,
NAA80, NAALADL2, NAPSA, NHLH1, NLRC3, NPIPA9, NQO2, NUTM2G, OASL, OC90, ONECUT1, OR10A6, OR14J1, OR2A12, OXER1, PADI1, PAPOLB, PAQR5, PATE4, PCDHB9, PHF21B, PKDREJ, PLK5, PLXNB3, PPIH,
PPME1, PRB2, PRB4, PRG2, PROK1, PRR4, PRSS50, PRSS55, PTPN20, PXDC1, PYDC1, QRFPR, RAD51AP2, RAD51C, RBM26, RBM44, RHAG, RIPOR1, RNF224, RSBN1L, RTL5, RTN4RL1, SCN9A, SCUBE3, SEL1L2,
SERPINA5, SGSM2, SIM2, SLC22A11, SLC26A4, SLC2A7, SLC31A2, SLC37A2, SLC38A8, SLC39A5, SLC46A2, SLC51B, SLC5A8, SLCO1C1, SMPD1, SNAPC1, SNUPN, SOST, SOX17, SOX30, SPDYE6, SPN, STC2, SYNPR, TAF1D,
TAS1R1, TAS2R60, TCP11X2, TEKT5, TENT5C, TEX19, TEX52, TFF2, TIMD4, TM4SF20, TMEM119, TMEM150B, TMEM256, TMEM45B, TMPRSS3, TMPRSS7, TNFSF10, TRANK1, TREX2, TRHR, TRIM61, TRPC5OS, TRPC7, TUBA3E, TXNDC16,
TXNRD3, TYROBP, UBXN10, UBXN7, UCP1, UPB1, USP11, UTS2R, VAV1, VSX2, ZAP70, ZMYND10, ZNF133, ZNF18, ZNF526, ZNF774

Silenced gene: NARS2
